Organism: Homo sapiens
Source: KnockTF
Method: differential expression after knockdown or knockout of a transcription factor or cofactor; direction is not given

Most changed genes, in the source's order (500):
CYP1A2, VCAN, IGFBP5, MUC13, SLC39A8, ASCL1, GINS2, KBTBD11, PDXP, DSC1, ELL2, GDF15, GAS1, FHDC1, EDN1, SEMA6A, PAPOLA, SLC39A14, BAMBI, ID4, PCED1B, RND3, CDK6, ZDHHC23, FBXO33,
CNN3, PLA2G7, ANG, ZBTB16, PCMT1, LGALS1, PON1, FOXN2, BTAF1, MAK16, YARS2, STMN3, STIL, GRIN3A, IRS2, DKK1, DCP2, NUPR1, CAB39, FSCN1, HSPB6, HEATR1, ILF2, MT2A, S100A11,
ZNF664, PBX3, CITED2, RBM47, MT1A, CISD2, MAPK6, CPOX, CHMP4C, XPO5, PGM2, CLDN12, TXNIP, H2BC12, SLC27A3, CSE1L, PSMD1, SUPT16H, TGFBR3, NUP205, ERH, SLC33A2, HSPH1, SCIN, SERBP1,
ALDH3A2, SEMA3C, CPNE3, TSPAN31, SLC11A2, PRRC1, COPB2, MT1F, ATAD2, EFHD1, ZNF239, ARL4A, ATP6V1B2, APLN, EGR1, ENC1, ZNF30, SH3BGRL3, GSTA4, GFM1, DDIT4L, PRKCI, CHPT1, AGR2, MT1G,
SLC5A6, CADM2, API5, TMT1A, RTTN, WEE1, GRM3, KCTD20, PTPRM, OAZ2, GSTT1, HSPA9, ANLN, CTCF, XPO1, BTG1, COPB1, PSMB1, MAOA, CAMKV, PPOX, DIP2B, ATP6V1D, LOC388564, MPV17,
NUP160, NFXL1, RGS2, SRPRA, AHR, BUB1, GTF3A, M6PR, AR, HK2, NENF, GAL, KIF11, GLDC, TMEM109, POLQ, LRRC14, NAB2, TFRC, RHOBTB3, DPM3, CLDN7, RHOU, RIPPLY3, JPH1,
AURKA, SLC39A10, BUB1B, LRRC26, SCARNA9, HSPA8, PLEKHF1, LOC100128098, DCTN5, RHOC, TTC4, DCLRE1B, FOXQ1, CDC20, PDK4, FKBP5, HECTD3, SNORD31, NEMP1, EPDR1, LIPA, NOC3L, CAMK2N1, BCKDHA, PANX2,
TPT1, GALNT4, GPR180, ATP1B1, TRIP12, KCNMB4, WASL, TOP1P2, POP1, BCYRN1, SIX5, LAPTM4A, KLHL18, CDC5L, KCTD3, QRFPR, CRKL, PPP1R15A, ELF3, STK3, ITPRIPL2, PDE12, MORC2, MSRB2, ECHDC2,
ABCA3, WDR24, TAF4, ALDH1B1, DNAJA4, TTF2, TYW1B, PCSK7, PTRH1, USPL1, VPS26A, DPYSL3, ISG20, CTDSPL, LCMT2, HOXC13, KNTC1, CORO1C, FLNB, MCM4, RAB7A, PABPC4L, MSH6, EPRS1, SSRP1,
YOD1, CDKN1B, ERI1, UTP6, ZNF559, IFITM3, KBTBD8, PTPN20, MYC, PRMT5, NUCKS1, CRIP2, RIMS3, TSTD1, ATG5, PRRG1, ENPP4, NUBPL, E2F3, SLC6A12, LCLAT1, ECI2, DHX29, TRIB1, FASTKD2,
CSRNP2, RASD2, RAD51AP1, SNF8, UBE4A, DLAT, DESI2, RPS19BP1, BMS1P1, KIF2C, WNT10B, VKORC1L1, WDR13, SPRY2, PIK3CB, FLJ25363, S100A10, ALCAM, SLITRK6, RNY4, HAND1, MLPH, TOP2B, RASIP1, LPP,
CTAG1A, SUPV3L1, ABHD5, CAMSAP1, TMED7, HMGCR, PARP1, TCTN1, KPNA6, NELL2, METAP1, CYRIB, SMARCAL1, CA11, MARS1, ST3GAL1, CCNB1, NCAPG, PMEPA1, CRABP2, TSPAN3, PSMD14, ABCE1, RALGAPA1, CAMSAP2,
SELENBP1, TOMM40, GOLGB1, DYNC2H1, HBEGF, EIF3I, CDH10, SUZ12, ASPM, CTPS1, MT1E, MT1X, SMC3, PARP9, CYP51A1, APPL1, SOX21, HSD17B11, CAND1, RAMP1, POLR3C, HPDL, RBM6, METRN, HACD2,
SLC31A2, LOC100131801, BLOC1S4, MEX3B, CCDC14, THAP12, CDCA3, LYRM2, DHCR24, IK, REEP5, FBXW9, NT5C, BTG2, POLA1, RNF20, NUP210, RUNDC3B, DVL3, WDFY1, IDE, IARS2, DCLRE1A, HES1, WWC1,
RCOR3, AGO2, EAF1, USP8, LMOD3, MAPK4, GPX7, GABARAPL1, CBL, MRPL53, RRM2, SNRK, PTPRB, ZNF573, SMPDL3A, EPHX1, RABEP1, CYB5B, PLPP1, ACER3, NDC80, DHX15, TMEM144, PPA1, SKIC3,
TTC27, HOXA13, SLC16A10, STRAP, HEBP1, PHYH, AKR1C3, RDX, GNL2, ZZZ3, CENPF, PPAT, TMX3, STAT2, HECTD1, USP38, FAM174A, PLEKHA6, EFNA1, ANKRD33, IFT20, PRC1, TRIM32, NFIX, CYTH2,
RNMT, SLMAP, CPAP, LMLN, UTP4, GTPBP4, RAI14, SLC35F1, TFDP1, TUBA1B, TMED5, KLHDC9, ERCC6L, ARHGAP19, KCTD14, PURB, SPDL1, SNX10, ABCC4, SRBD1, SLC5A8, SELENOM, ENSA, ACTA2, TUBB2B,
RNASE4, AIF1L, SMARCAD1, KIF20A, TMEM79, MRPS27, PSME4, JUND, CSPG5, CHCHD1, IDH1, PDS5A, RPL8, DOCK7, GLRX, PTPN1, HJURP, ZMYM1, CNFN, ENO1, DTL, SAAL1, ZFAND6, GRPEL2, MIDN,
FNBP4, TEX10, PUS7, LARS1, BBS1, HNRNPC, MAGT1, DNM1L, UFL1, ARHGEF2, FADS1, MIEF1, TOP2A, RAD23A, NAAA, TKT, SLC47A1, CCDC116, IFNAR1, RBM15, ADM, EIF3D, ANAPC5, PRPH, STXBP2,
LHPP, SPATS2L, MTHFD1L, CHUK, FZD8, LPAR5, SLC38A2, LOC644936, KARS1, SHD, FASTKD1, SLC25A13, GAPVD1, CDCA5, ARFGEF3, YIPF3, NUP153, MESP1, LIN9, MVP, SPSB3, YWHAZ, MTFR1, SHISA5, IWS1

Perturbed factor: AR (DataSet_03_008)
